# PPARA knockdown 96h PC3

Organism: Homo sapiens
Source: Enrichr library L1000 Kinase and GPCR Perturbations
Set type: genes differentially expressed after knockdown, knockout, mutation or overexpression of the named gene
Resource: https://clue.io/

Up-regulated or higher (300):
AACS, AANAT, ABCD1, ABL1, ACACB, ACP6, ACVR1B, ACVR2A, ADARB1, ADCY9, ADGRG3, ADH6, ADRA1D, AFF1, AGFG1, AGO4, AICDA, ALDH1B1, ALOX12P2, AMBP, AMBRA1, ANGEL1, ANGPTL7, ANXA2, ANXA2P3,
APBB1, APIP, APOL3, ARHGEF12, ARHGEF15, ASMTL-AS1, ATP6V1C1, AVIL, AXIN1, BAMBI, BCAP29, BCORL1, BLCAP, BMP1, BMP10, C10orf95, CACNA1G, CALHM2, CAMK2G, CAMKK2, CASP10, CBLB, CCL2, CD93, CDIP1,
CDK2AP2, CDR1, CDX2, CEP41, CFAP46, CHST12, CHTOP, CLEC2B, CMKLR1, COL6A1, COL8A1, COQ8B, CROCCP3, CRYGC, CSTB, CXCL2, CYP2C9, CYP2U1, CYP3A7, CYP46A1, CYREN, CYRIB, DBT, DDO, DDR1-DT,
DDX23, DDX27, DGCR2, DOP1B, DRD1, DRD5, DYM, DYNC1I2, E2F4, EDA, EEA1, EIF3A, ELOA2, ELSPBP1, EPHA7, ERN2, ESRRB, EVC, EXOC1, EYA3, FBP2, FGD2, FMNL1, FOCAD, GAB1,
GABARAPL3, GABRA6, GABRE, GARNL3, GAST, GATA2, GLB1L, GLG1, GLRX3, GNAT3, GPR12, GRIN2D, GRK1, GRM3, GSDMB, GTPBP1, H3C8, HADH, HAT1, HCG9, HDLBP, HEXA, HLCS, HOXA4, HOXA5,
HOXC13, HS1BP3, HS6ST1, HSPB3, HTR1A, HTR4, IFT122, IGFBP2, IGHA1, IL1RAP, INHBE, IQSEC2, IST1, ITSN2, JAM3, KANK3, KATNBL1, KBTBD2, KIAA0753, KIF25, KLK13, KMT2A, KMT5B, KNOP1, KRT12,
KRT36, KRTAP2-4, LHPP, LMO4, LOC100128640, LOC157562, LPAL2, MAD1L1, MAP2K5, MAP2K7, MAPK7, MASP1, MATR3, MBTD1, MCM3AP, MECP2, MEOX2, MFGE8, MGA, MGAT1, MGC13053, MID2, MIEF1, MKRN3, MRC2,
MRTFA, MTCL2, MYO1F, MYOT, NCSTN, NEBL, NECTIN2, NEURL1, NEUROD2, NHEJ1, NIPBL, NKX2-5, NPAP1, NR6A1, NUDT7, NYX, ODR4, OPA3, OR11A1, OR2F1, OR3A1, OR7A10, OSBP, OSBPL9, OTOF,
P2RY4, PAFAH1B2, PAICS, PCDHA6, PCID2, PDE1C, PDPR, PIK3C3, PIKFYVE, PISD, PITPNM1, PLAC4, PNP, PPIL6, PPP1R2C, PRKG1, PRKN, PRMT8, PROC, PSIP1, PTGIR, PTPRJ, RABEP2, RAC1, RACK1,
RAPGEF4, RARG, RASGRF1, RFX2, RFX3, ROPN1B, RPGR, RRS1, RS1, S100PBP, SAMD4B, SARDH, SCAND1, SCN9A, SDK2, SH3BP5, SIX2, SLC12A5, SLC1A7, SLC25A28, SLC2A9, SLC35A1, SLC9A3, SNX1, SNX13,
SOCS2, SPATA2L, SPP1, SPSB3, SSUH2, STAP2, SUN1, SYDE1, SYN2, TARS1, TBC1D8, TECTA, TESPA1, TEX12, TF, THPO, TLR4, TMEM131L, TMEM161A, TMEM41B, TNFAIP1, TNFSF8, TNNT3, TNXB, TOP6BL,
TRAPPC6A, TRAPPC9, TRIM29, TRMT9B, TRPC2, TRPC3, TRPV5, TSC1, TTTY15, TULP1, UBXN4, UCN, UNC5B, URGCP, USP49, UTP25, VIL1, VPS13B, WDR41, WSCD2, XCR1, YBX3, ZFP36, ZNF155, ZNF440

Down-regulated or lower (300):
ACAA1, ACOX2, ACRV1, ACSBG1, ADCY10, ADGRB3, AKAP6, ALOXE3, ANKS1B, ANO1, ANXA3, APPL1, ASCL1, ASTN1, ATAT1, ATF7, ATOSB, ATP2B4, ATXN7, BAIAP3, BECN1, BET1, BFSP2, BIRC5, BOK,
BPI, BRCA1, BUB1, C16orf95, C1orf21, C1QL1, CA5BP1, CABP1, CANT1, CAPN15, CBX8, CCDC134, CCDC82, CD47, CD80, CD8B, CDH18, CDH20, CDT1, CEACAM4, CELF3, CEP76, CHRNB3, CINP, CLK4,
CLTB, COL18A1, COPS7B, CRCP, CRYBA1, CTDSPL, CTNNA2, CUL9, CUZD1, CXCR3, CYP2A7P1, DCAF1, DCAKD, DCUN1D4, DDB1, DDX42, DEPTOR, DHODH, DIAPH2-AS1, DMAC2L, DNAJB6, DZIP3, EFCAB14, EIF2B1, ELL,
EMC1, EMID1, EPHA5, EPN2, ERLIN2, ERMAP, EXOSC2, FAM162A, FAM224A, FASTK, FBXO41, FSCN2, FXN, GABRA3, GAGE1, GDAP2, GGA1, GH1, GIPR, GLI2, GMCL1, GNA12, GP1BB, GP5, GP6,
GPR107, GPR75, GPRASP3, GSTT2, GTF2F2, H1-1, H4C2, H4C6, HAUS4, HEMK1, HEXB, HLA-DMA, HLA-DMB, HS3ST1, HSP90AA1, HSPA4L, HTR2A, HTR7P1, HYAL3, IAPP, IDS, IFNA10, IGKV1D-8, IL9, ILK,
ISCA1, JAK3, JMJD7, KCNC4, KCNQ3, KCNV1, KDELR3, KIF15, KIF2C, KIF5A, KIR3DX1, KLRC4, KLRD1, KRT19P2, KRT37, KRT84, KRTAP4-7, LANCL2, LBR, LDB2, LIG4, LOC100131510, LSG1, LUZP1, LYRM1,
MAGEC3, MAMLD1, MAN1A2, MAPKAPK5, MCOLN3, MEGF8, MORC3, MPL, MRPL24, MRPL4, MS4A3, MTDH, MTIF2, MTMR10, MTNR1A, MUC3A, MYH1, MYLK, MYNN, NAA80, NCKAP1, NCS1, NDRG4, NEUROD6, NRP2,
NRTN, NTN3, NUBP2, NUDCD3, ODAM, OLAH, OMG, OR2F2, ORC5, PAK4, PAN2, PAX4, PCDHA2, PCNA, PCSK1N, PCSK2, PDIA6, PEX12, PFKFB2, PGBD5, PHTF1, PIN1, PITPNB, PLCB2, PLEKHA8P1,
PNLIP, PNMA2, POFUT2, PPM1G, PPP2R2D, PPP2R3A, PPP2R3C, PRC1, PRKAG2, PRRG2, PSMB6, PSORS1C1, PTPA, PTPN1, PTPN11, PTPN21, PTPRN, PTTG1, RABIF, RABL3, RBBP5, REEP2, REV1, RFC5, RGS9,
RHBDL1, RNMT, RPL13P5, RPL32, RPS20, SCAND2P, SDF2, SEC13, SEMG2, SERINC3, SERP1, SKIL, SLC17A2, SLC18A1, SLC25A31, SLC30A4, SLC35A2, SLC67A2, SLC9A2, SLC9A7, SLIT1, SMAD6, SMC1A, SMG6, SNHG20,
SNRNP27, SNTG2, SPATA2, SPINT3, SRSF2, SSBP2, STAM2, STAT2, STAT4, SUPT7L, TAAR3P, TACSTD2, TBC1D19, TBR1, TCEAL1, TCP11, TDRKH, TFR2, THADA, TLK2, TMEM208, TMEM242, TMEM8B, TRABD, TRAPPC14,
TRPC1, TRPM1, TSC22D2, TTC38, TTLL7, TUBG2, TXNIP, UBE2H, UBQLN3, ULK4, URB2, UROS, WDR77, WNT4, XYLB, ZBTB25, ZHX3, ZMAT5, ZMYM3, ZNF510, ZNF571, ZNF613, ZNF646, ZNF695, ZNF771
